RRAS2
Homo sapiens, Harmonizome dataset LINCS L1000 CMAP CRISPR Knockout Consensus Signatures

related RAS viral (r-ras) oncogene homolog 2. This gene encodes a member of the R-Ras subfamily of Ras-like small GTPases. The encoded protein associates with the plasma membrane and may function as a signal transducer. This protein may play an important role in activating signal transduction pathways that control cell proliferation. Mutations in this gene are associated with the growth of certain tumors. Pseudogenes of this gene are found on chromosomes 1 and 2. Alternate splicing results in multiple transcript variants. [provided by RefSeq, Apr 2010] (NCBI Entrez Gene Database, 22800)

Link: https://ncbi.nlm.nih.gov/gene/22800
Set type: gene perturbation
Association: gene-gene associations by differential expression of gene A following perturbation of gene B
Measurement: gene expression by L1000 assay

Increased expression (250):
AKR7A2, RPS4Y1, PRUNE2, AKR7A3, LAMP5, FASN, HMGB3, DACH1, NPY, TMEM158, KIF20A, MAP7, RAPSN, CHKB, INSIG1, DHCR24, ALDH1A2, REG1A, PCP4, PCSK1, SLC25A14, PSIP1, TRMT5, REG3A, AMD1,
BEX1, NETO2, CDH2, CHEK2, KCNE4, IARS2, PITPNC1, DDHD2, ENPP2, DPYSL3, TUBA1A, ZDHHC6, CDC45, DDOST, FOXM1, ATP8A1, SPON1, CDC42EP3, CD320, NUDT11, IMPA2, SCD, DCXR, NUSAP1, CST3,
CD200, RNF130, PRKACB, MLF1, LMNB1, TMSB15A, POLE2, SLC37A4, CPB1, CYBRD1, NRGN, ECI2, SLC27A5, CDCA4, BIRC5, GUCY1A1, NUP85, FADS1, PTK2, HMGN2, ACE2, ICA1, ANP32E, GINS1, ZBTB18,
MCM6, MYO5C, ENO1, ZSCAN18, ENO2, CTSZ, SEC23A, ABHD10, SPARC, LSM2, PNKP, HMGB2, PIMREG, TARDBP, PELI2, GULP1, PRKCB, DIRAS3, SERPINB6, PSRC1, SERPINE2, DLGAP5, KCNN2, UNC13B, PLN,
ASF1B, SELL, FANCL, CCNA2, EXOSC4, LBR, GAPDH, REG1B, CLCA1, NTS, HS3ST1, CIT, UNG, C1QTNF3, DHCR7, H2AZ1, GABBR1, RAD21, KLHL23, ADGRA3, SFTPA2, POLG2, B3GNT1, NR2F1, KIF1B,
HADHA, NBL1, CRLF1, GINS2, ALDH3A2, RNF144A, USP48, RNASEH2A, KRT18, IMPDH2, PXMP2, FKBP10, AKAP7, GLO1, H2AX, ARID4A, RBM3, CPVL, ARHGAP29, PTGIS, TMEM47, PNMA2, RAD23B, DHFR, IGFBP2,
IL13RA2, EPHB2, SNRPB, DNMT3A, UBE2S, TRIM28, RNF41, RHOB, PDZRN3, PRKD1, CPS1, MTHFD1, RANBP1, RPL10, DHTKD1, PDIA3, INPP5A, MEX3D, SMARCA1, CRIP2, SLC17A3, MPHOSPH9, RPS5, GNG11, MICU2,
FKBP3, SV2A, PCCA, CAPZB, PRR7, ARL6IP1, DEK, APLP1, SFTPB, TSEN2, TROAP, ACAT2, YPEL1, FEN1, FZD5, GCA, ESPL1, LRRC17, RPS6KC1, PGC, PBX1, NANOG, CDC42, OIP5, RNASE6,
AKT3, SH3BP4, ACTL6A, FKBP1B, QKI, TMX1, TIMELESS, STEAP1, STON1, LTA4H, RPS6KA2, SRP9, SUV39H1, CALD1, GOLM1, VCAN, BNIP3, TFF1, SLC3A1, PLSCR4, ELOVL5, UQCRC1, GATA6, SUCLG2, SPINT2,
KIFC1, DPYSL2, ADISSP, NEK2, CCND2, MEN1, PYCR1, KCNS3, VANGL1, CETN2, TCF21, ELOVL6, FNBP1L, HEPH, AGTR1, CNOT9, CPE, NT5DC2, DET1, MS4A6A, WASF1, CARTPT, PIN1, G3BP1, PRKAR1A

Decreased expression (250):
KRT14 KRT5 KRT23 IFI27 KRT15 SLPI KRT17 TRIM29 APOD PERP S100P CSTA HSPA1A FABP4 S100A8 SERPINB5 ANXA1 AKR1C2 JMJD6 IKBKE AQP3 CDKN1A SCGB2A1 FABP5 CRYAB
DEFB1 CXCL8 LTF H2BC5 TNFSF10 CYP4B1 S100A9 KRT13 TP63 MX1 KRT6A RGCC CSRP2 ADM SNAI2 GABRP DKK1 AKR1C1 KRT16 KLF5 SCGB1D2 IER5 CFD GPRC5A GADD45A
HMOX1 SCGB2A2 BTG1 C3 XIC IFI6 KYNU SERPINB2 TGFA KLK10 RELB RND3 LGALS3BP SLC38A1 SLC2A1 IL32 S100A2 CLTB MUC5B MGLL KLK11 IFIT3 CLCA2 TCN1 DSP
CRISP3 S100A7 MYOF TACSTD2 CNOT4 INAVA DSG3 AZGP1 CA12 SPRR1B IFIT1 CEBPB PKP1 MIR22HG ATF3 AKR1B10 F3 DSC2 UCP2 PMAIP1 ITGA6 G0S2 LYPD3 MXRA5 IL1RN
SCPEP1 PSCA MAP1LC3B PRSS23 H2AC6 SAT1 AKR1C3 ISG15 PHLDA1 JAG1 SERPINB3 EIF2S3 PYCARD ROBO1 CASP2 IFI44L SIK1 CP LAMB3 PI3 POU2AF1 NT5E IFRD1 FTH1 CST7
DHRS2 SPRR1A SPRR3 EMP1 BHLHE41 RBMS1 CCN2 ALOX5AP TUFT1 CAV1 FCGBP SCUBE2 BIRC3 S100A11 ACTG2 SGK1 OSBPL2 CYP1B1 RAB9A GPX2 LITAF UPK1B VTCN1 EGR1 FDX1
KRT6B MCL1 MT1X IFI44 CA2 DNAJC2 AREG HTRA1 STC2 ANXA2P2 RGS16 NFKBIA FNDC3B FHL2 UBA6 MME LBH MMP7 GPR87 GRN MRPL18 DNAJB9 CTSD SPTBN1 CALML3
PARP12 OLFML2A HK2 CHI3L1 SLC31A2 SLC35D1 ITGB4 EGR2 ISG20 DUSP5 RUNX3 AMOTL2 ASS1 SYNM AMIGO2 RRAGD CYB5R1 SLC30A1 JAK1 ZC3HAV1 ID3 GSR GSN MVP LY6D
DOCK9 PSMA7 FN1 MRPS16 CSTB UBE2L6 GBP2 HSD17B2 HSPB8 LYPLA1 GNLY RTN2 TNS3 HSPA2 STC1 RPS27L BTG3 MET INPP4B CALML5 PRDX1 GZMA INHBB SPRR2B NTRK2
BAMBI CRYBG1 COL15A1 H2BC12 TRIM16 DENND1B PELI1 ELOB ADGRG2 FXYD3 GBP1 SEC62 DUSP11 GPNMB PLAUR MXRA7 EPS8L2 EIF5A TNNC1 ARMCX3 LAD1 PIP MMP9 CAV2 SERTAD2
